Genes Changed In HDACi 4B Treated Vs Untreated Healthy Donor Blood Cells GSE30933
Homo sapiens, Enrichr library HDSigDB Human 2021

Study: GSE30933
Set type: gene signatures collected for Huntington's disease research
Resource: https://www.hdinhd.org/

Genes (1284):
TM7SF2, MST1L, SUMF2, RNF103-CHMP3, VAMP1, SEMA4F, UBQLNL, STARD10, MYH10, PLPP3, GLS2, RFC4, ATF5, SAMD14, JAG2, TNFRSF10A, AP1B1, LSM6, ANO8, TLR1, OSBPL11, BPNT2, GMPPB, SLC17A7, ABCB1,
RCOR3, PSEN2, NRBP2, H4C16, TEDC1, MTMR11, SLC35D4, OVGP1, FAM199X, RALB, MCOLN1, H4C11, AVEN, SS18L1, DGKD, P3H3, IER3, REC8, RALA, EMC1, FOXA3, JSRP1, MRPL43, EPHB6, PGM2L1,
CCDC112, SPATS2L, ENPP4, CHST7, CCDC66, PRDM8, NME2P1, PMF1, RALGPS1, SERPINE2, KIR2DL3, RAD51AP1, FOXO1, CDCA7L, PCNX2, PIK3AP1, SV2A, BEGAIN, ADI1, OS9, TTC27, AHSA1, CERS2, FARP1, NCKAP1,
RESF1, LEF1, GALNT1, PPP4R4, OTUD5, TUBA1A, ARMC6, SF1, ELAPOR1, LRRC20, GPATCH4, MRPL15, PTRHD1, PELI2, MPDU1, RASSF7, CRTAP, ELOVL4, GTF2IRD2B, CORO6, AHDC1, ZNF212, GANAB, STMN3, FOLR2,
TSLIG3A, CD5, IFT74, BTG2, PLK4, FCHO2, SLC4A8, DDT, RAB24, SLC35B1, H1-10, LILRB2, ZDHHC24, GMCL1, SLC29A2, BAIAP2L1, NCAPD2, ALDOC, CD164, TRPV4, STPG1, CAPN5, PSMD14, YTHDC1, REEP5,
PDIA4, GIMAP6, SNURF, SIT1, IL11RA, PMF1-BGLAP, RELB, REXO5, SYNCRIP, TPST1, NECTIN3, NFE2, ACY1, PLEKHA8, AXIN2, KLF12, FAM184A, MRPS21, SUSD3, KAT6A, KIR2DS2, SPON1, PFN2, PWWP3A, CXCR6,
IL27RA, BRMS1L, RING1, TTC39C, IL18R1, PRG2, CAPN1, FOXD2, TMIE, MLST8, RAB2A, BEX3, PPFIA3, WSB1, FOXO4, MYO5A, H4C4, FEZ1, VPS9D1, PRRT3, HPS1, GSE1, HDAC7, RYBP, APBB3,
SVIL, CHD9, PARVB, DCHS1, ANKRD55, DHRS13, LTBP4, YWHAG, MAST4, PEBP1, FAM181B, SQSTM1, FHOD1, GNG8, DRC9, TAFA1, GOSR2, H4C14, CD1D, LILRA1, SDHC, NARS1, FUOM, PILRB, PMCH,
RTP4, ALK, GLIPR2, AMOT, SKAP1, TNFRSF10D, FANCE, KPNA2, ZNF580, RAB3IP, CTNS, BMP2K, PTTG2, TSHZ2, PDE5A, TIPARP, PRKAA1, COLQ, RNH1, TRIM9, SLC44A1, FUCA2, SPCS2, RBM17, MYO1C,
MGMT, TOB1, HNRNPDL, KDM3A, POLR3GL, ACACB, ATP2A2, FHL3, HES6, LGALS9, ENTPD4, FBXO32, ADGRA2, SNAI3, HSPA4, FBXL16, DLD, LTB4R, ZCWPW1, TLCD3B, RFX7, ECRG4, FSD1, ECHDC2, ZMYND11,
HAPLN4, H3-5, CHMP3, MYADM, KRT75, ZNF217, NIPSNAP3A, HSP90B1, COMMD10, ADRB2, FADS3, SLC39A11, GPAT3, POLR1C, TRPC1, STX1A, PDZD4, FERMT3, KIR2DL1, MAK16, DESI1, PTCH1, KIFC2, SPCS3, ERRFI1,
BAG3, ISYNA1, ZBTB3, TMEM192, SUSD4, PROS1, MYO1G, ITGB1BP2, COQ7, NCR3, KIR2DL5B, SLC26A6, LAMA5, MXRA7, CTNNAL1, PTK2, ICAM4, SYNGR1, RHOC, RNASEL, ACP2, CTSK, GRIN3B, DUSP14, SEMA4D,
COL18A1, ARAP3, PFKFB4, TRAK1, URB2, CAMK2N1, TUBG2, CDKN2C, CUBN, AK3, FEZ2, COLEC12, SHISA2, SAPCD2, CGN, TNFSF4, PLEKHA8P1, APBA2, ABLIM2, TCEA2, MSTO1, TMEM26, TMCC2, GPR18, EXTL2,
KIR3DL1, HAT1, TSHZ3, ATP1B2, PIR, WDR54, GOLGB1, H4C12, PARPBP, IDH2, RNASE3, ALYREF, TMEM169, ZNF329, SLC43A1, SPSB1, LACTB, EPHA1, H2BC5, ABCG1, SLC25A13, COPG1, CLIP3, RBM47, NUPR1,
PPP1R35, ENDOG, PKN3, SLC16A10, SRFBP1, CYP2R1, TTC3, RHNO1, PRUNE1, NOD2, RABAC1, FOLR3, SNX1, TCFL5, SREK1, ZFP36, ADARB1, THEM6, RNASE4, H4C15, ERBB3, TRIM7, ADAMTS4, NR1H3, KLRG1,
CLDN12, ZNF526, GPX3, ADORA3, CCDC14, MST1, ME1, ALG8, NEU1, ENC1, CNPY4, RAPGEF3, CYP2J2, PEX10, PIGW, ZNF250, ANKHD1, LGALS9B, PFKM, DHDH, LST1, CDC42EP4, NSDHL, LILRA2, TBL1X,
FAM174A, SEL1L3, KLHDC1, NRP1, ZMYM2, SLC25A37, SLC2A3, ODAD3, H3-3A, TNFRSF10B, TSPAN2, TSPAN9, GPR34, PAQR8, SCARF2, PLAAT3, SLAMF6, CYREN, HSPA2, SLC1A5, GIPC1, TMEM14A, MICA, MPZL1, RBMS2,
GRIN3A, CYFIP2, TSEN54, PLXDC1, TRAPPC2, CYP4F22, HDGF, STAB1, SPEG, HSD17B8, KIR2DS5, ASAP3, SNX8, RRP9, DNPH1, LXN, MAP3K20, MESP1, SLC48A1, CAPN12, ABCA7, DNAJB2, PPIL3, TMEM59L, GPRASP2,
ANKZF1, TMUB1, ZBTB21, PLEKHH2, LRG1, RTCA, COMT, RBM28, C8orf44-SGK3, ZDHHC11B, TNFSF10, WDR12, FMNL2, FKBP2, CLHC1, ST8SIA1, GAL3ST4, SGK3, SLC29A1, PIAS3, AP4B1, GTF2H1, SEC13, ANK3, CETN2,
ERGIC2, PLEKHA5, SFXN4, PTH2, H4C5, ATG7, TEX14, SMARCD3, RPS6KA5, STARD3NL, AMZ2, ITPA, IL16, HAMP, DUS3L, UBALD2, KIR2DS4, H4C9, ZDHHC9, KMO, TANGO2, NMB, TMEM144, CXCL12, CSNK1E,
PAK1IP1, H4C8, EIF1AY, NME4, INPP4B, KIR2DL4, ADAP1, SP140, IL4, CCND2, VWA5A, RTN2, PGBD1, COX14, ATL3, GARRE1, GZMA, BCKDHA, PLOD3, NAGA, MAOA, TOGARAM1, CD84, ELAPOR2, GNL1,
ARPIN, MYDGF, SHLD2, SEC23B, WSB2, LANCL2, NTNG2, PRKCQ, IL1A, WNT10B, SYTL3, SEC22C, SLFN13, RAB11FIP5, ANKDD1A, CHCHD4, DOK4, CD163, CFP, MSMO1, CHMP2A, EMC7, DLAT, EIF2B3, HIP1R,
COPRS, PHF20, TRIM69, KIR3DL3, ZNF219, NPAS1, GOLGA7B, COL6A3, GPR84, TMEM52B, PRR7, ID2, ZSCAN18, APOBR, HMOX1, GTF2B, LILRA6, PEPD, ELOVL1, NDUFB10, ARHGAP18, CDK2, CAMK1D, PLOD1, LGALS9C,
AP5S1, SAMD1, SEPTIN6, GPI, ITGA3, UPK1A, GCHFR, RADX, CLDN7, YPEL1, TMEM106C, CCT3, MAN2A2, TNFRSF14, AKAP8L, CTLA4, HOXB7, CELA1, MLEC, SIRPB1, CRIP1, CRBN, FAM162A, FAM241B, CDC7,
RNASE2, CYRIB, QKI, DLK2, TMEM71, ANKHD1-EIF4EBP3, FZD1, ZNF775, KIF1A, GNB4, A2M, CAPG, ITK, EIF4A2, MT3, KLHL3, FBXO2, KCNMA1, MAMLD1, RBM33, RNFT2, RNF24, ZNF22, PCSK5, TUBGCP3,
NLRP12, STING1, OCEL1, TNNT1, TXNDC15, FGF11, NRTN, TNFSF13, MFGE8, SIRT4, CENATAC, SLC2A9, PES1, CKLF, F12, KIR3DS1, DYRK3, BTK, BANF1, ENTPD1, GASK1B, TMEM45B, CYP1A1, NMRK1, TRIM46,
CPT1C, TMEM9, YIF1B, SLC6A6, BLOC1S5, DNAJA4, TNFRSF17, SEPTIN3, NPHP3, RPN2, GRPEL2, ATP6V1H, LRMDA, HPCAL4, ZFP90, ACOX1, NT5M, TOR4A, PHACTR1, CYP2U1, CEP68, CNN3, THOC6, ANG, PGLS,
LPAR6, ACTRT3, ASNS, SUCNR1, EEF2KMT, BRICD5, MRPL54, HOOK2, PFKP, MRPS7, MKKS, ZNF518B, IPO7, FHL1, F5, NUDT11, DBN1, MICOS13, FRMD3, DSC2, TSPAN5, RARRES1, TMEM236, H4C1, PGAP3,
HOXC4, FLOT1, HBE1, PRG4, CPT1B, KIR2DS3, FXYD2, REXO2, NTN5, TAPBPL, STAT4, NXT2, CR2, TMEM44, RPN1, DPP3, RECK, NME1-NME2, QPCT, RGS2, NDFIP2, ANXA4, DOCK9, DHRSX, CYP51A1,
ABLIM1, ATP2B4, LRRC56, ZNF444, RAB3IL1, NT5DC2, TNK2, LILRB5, RARA, PRXL2C, H2AZ1, MED8, P3H4, METRN, SNRPC, TPTEP2-CSNK1E, NLN, GBE1, HYOU1, SMAD3, MTURN, RBM3, LMBR1L, FGFRL1, PATJ,
GTF3C6, PHPT1, TXNL1, GPRIN3, NRSN2, SPATA13, PMCHL2, SLC2A8, KIR2DL5A, MIX23, MYO7A, ISOC2, PSMG1, CLEC12A, CRYGS, KIR2DP1, ELL2, DNAJC12, H4C2, MAPRE3, H4C3, GYPC, TUBA1C, CLK1, SNRPN,
KCNK13, TTC21A, EFEMP2, NRAS, ZNF541, ARG2, CUTC, CYC1, TNFRSF10C, NUDCD2, DIXDC1, NQO1, CTIF, CARD6, HSPH1, PCSK1N, DHRS1, TPCN2, RPL37, ZRANB1, SEC62, HBG2, PARVG, DEPP1, RAPGEF6,
ABCA3, MTARC1, CCDC43, SIRPG, NOSIP, SLC22A23, MAP4K2, KIAA0040, PTTG3P, SLC38A7, NKD2, ANXA2R, ETNK1, WTAP, LZTS3, RRP12, HECW2, SELENOM, SLFN11, LRRC1, PHLDB1, CYP1B1, PIWIL2, ARHGAP32, GPR171,
FAM117B, CLEC4A, RAI1, JARID2, HK3, FXYD1, BSPRY, PBRM1, HABP4, TEAD2, GALR2, B4GALNT4, CNTNAP1, PLPP5, IRF6, ZDHHC19, HCFC1, POGLUT3, B4GALT4, VPS50, SCIMP, IER5, H1-2, EPC1, GPR137,
ATP6V0E2, PCGF2, CD209, PLCG1, RASGRP3, STT3A, GDPD5, COA4, RUNDC3A, HCFC1R1, SERPINH1, DMAC2L, SLC2A14, GUF1, ADAMTSL5, SALL2, PLXNB1, RIMS3, PHYH, CAST, ME2, MARCO, LILRB1, CCNL2, TJP3,
CHCHD3, TRIP10, DCTN4, IL12RB1, REM2, PCBD1, EIF4E2, MYOM1, SYTL2, CCNYL1, DOCK3, CEP95, GPC2, TSPYL2, FBN2, N4BP2L2, MICB, CSRNP1, KIR3DL2, SH2D1A, CNFN, RGS16, CFAP46, PLCL2, RELL2,
CPSF2, TBC1D31, IBTK, SPAST, STEAP3, LMNB1, SLC16A11, SLC25A23, NUDT10, CBX7, CLEC5A, TXNDC17, NLGN2, SGCE, ADGRL1, ADPRM, DNPEP, IQCK, PODXL2, GTF2IRD2, MGLL, SARM1, DUSP4, ATP6V1F, BCORL1,
DOCK7, LAPTM4B, CAMTA1, VCL, KCNJ5, EDNRB, POU2F1, SMARCB1, MORC4, EBNA1BP2, CXADR, TBL1Y, GLS, HNRNPA3, ROBO3, CBX2, RNF157, RBM4B, BLVRB, TECR, GRAMD2B, ZHX3, NIPSNAP3B, ICOS, MAPK3,
CST6, DNHD1, DNAJC3, BNIPL, PPID, CCNB1IP1, TMEM243, PUS3, CD4, WNT1, ALDH6A1, SCNN1A, ATG16L2, WDR59, ESR1, ILDR1, MLLT11, CPEB3, TRIB2, FANCD2, DDIT4, MRGBP, IL18RAP, EAF1, POMGNT2,
STX7, PGBD2, CPNE8, LRATD2, MAP3K7CL, CEP70, ANGPTL6, HDDC3, PRPF38A, CALY, ICAM1, AFG3L2, HEATR1, DIMT1, ADAMTS6, RPS21, CHP1, FAM8A1, EVL, DDTL, OLR1, GATAD2B, GNA11, WDR33, SLC35F6,
LY9, ADCK1, SOX12, FAM86B2, ATP6V0C, RUNDC3B, SLC33A1, DBNDD1, PCCB, CITED4, INTS2, FGF9, RBM7, NABP1, GABBR1, LPIN1, CKB, PPP1R13B, SMC1A, EEF1A2, CDC42EP5, PPP1R16B, FYCO1, SPRY1, BAG6,
TBC1D15, ZFYVE16, GMCL2, HBG1, FBXO6, CRELD2, SPRYD4, HSP90B2P, FZD3, CAVIN1, MYL6B, ZNF821, AP3M2, SULF2, CACNA1F, DNM1L, CD70, UFC1, MARCKSL1, FLYWCH1, PLEKHB1, SH3BGRL2, SNRK, RPP25, RCN1,
STRBP, GADD45G, CDS1, FAAP20, MMP25, HSD17B6, IRAK1, STK17B, DDAH2, EFNA1, ITM2C, ANXA1, MAPK8IP3, MIB2, EFHD1, GAMT, LRRK1, CLYBL, PLAC8, ACO2, ZDHHC11, SERPINI1, PTTG1, CAPRIN2, CFAP36,
UBE4B, RAB3C, FRMD6, CTPS1, EIF1AX, CCNYL2, COQ10A, CARD10, ERP27, CCL2, TCEA3, GSTM3, LILRA3, CLIC6, YPEL4, PDIA6, TUBB2B, ARID3B, TOR3A, ARSB, SLC22A17, ANKMY2, POLD4, PMCHL1, FBXL15,
RASAL1, ARMCX2, SLC25A29, ASPRV1, SPAG7, S1PR1, KRT73, MAPK13, SFPQ, CCT6A, POU4F1, BICDL1, SPARC, ODC1, FGD2, ATP6V1E2, TENT5C, ATP23, GSPT2, MTREX, POLR3F, L3MBTL3, ZNF692, MAD2L2, FAM86B1,
VRK2, MAN2B2, ABHD8, SLC35A1, YPEL2, TSPAN7, DENND2C, GDPD3, TIMD4, NANS, MMRN1, CXXC5, TM4SF19, HVCN1, SMAGP, KIR3DP1, LRFN4, RNASEH2B, CLTA, CD96, MYO1D, SAMD4A, UQCRC2, SEPTIN4, CAMLG,
KISS1R, PPP1R12A, SGPL1, MRTO4, TCP1, CDK6, TMT1A, SRPK2, LRIG1, CRIP2, NRM, TMEM145, RIMKLB, PYGO2, NIPAL3, PNMA2, GCAT, DLL3, IER3IP1, ITGB7, KIR2DL2, TUFT1, RRAS, PASK, ZNF346,
FBLN5, SCAMP5, ATL1, DLL1, MRPS35, GLUL, ARMCX5-GPRASP2, STRADA, H4C13, ACP6, TRNP1, CTSO, ZNF607, LAYN, FERMT2, MPZL2, SLC29A3, ARPC3, XPNPEP2, SYT11, RWDD2A, SMIM12, LILRA4, SLC45A3, KCNK6,
SRM, BET1L, LYPD3, QTRT2, RNF144A, ALG14, STAG3, FDXR, PPP1R13L, BLNK, MPHOSPH6, ROCK1, FYN, NME2, PRXL2A, GFI1, ADCY4, CANX, ATP1B3, RFTN1, F2RL1, CMTM8, ZNF143, RNF167, VTI1B,
H4C6, TBC1D20, ACTR3, SP140L, RAI2, CCNA1, RASA3, TMEM167A, CCNYL3, NIPSNAP2, SIDT2, SOX8, CBR3, GSTP1, SNAP23, PRRT2, TRIM47, FXYD7, UBTD1, FAM216A, SLC38A6, FOXC1, PHF13, TUBB3, TMEM268,
RFX2, SCARB1, ZNF185, SPINK2, NRROS, COL9A2, OSGIN1, ENO2, NAGPA, ZFP2, BCL6, IFT25, GIMAP8, NAAA, XPC, MEX3B, TUBB4A, SUSD1, PACSIN3, LGALS4, MCTS1, NRGN, SLC1A3, ACTA2, CDC50B,
TRPV2, VIPR1, ARHGEF10, COQ2, KIR2DS1, CARD19, TUBB4B, ICAM2, MYOM2
